Organism: Homo sapiens
Source: CM4AI KOLF21J CRISPRi Gene Perturbation Atlas, Harmonizome

Up-regulated genes (210):
A3GALT2, ACVRL1, ADGRA1, AKNAD1, ALKBH7, ALOX5AP, AMER2, ANXA13, ASCL2, ATOSA, ATXN2, BCAS1, BEST4, BFAR, BRS3, BTBD6, BTN3A2, C10orf53, C10orf88, C16orf78, C19orf67, C9orf57, CACNA1S, CALHM5, CASP5,
CCDC166, CCDC82, CCN2, CCNL1, CCR8, CD274, CFAP20DC, CFAP276, CFAP77, CIDEB, CIMIP2C, CLCA1, CLEC5A, CLEC7A, CNTN6, COX5B, CRYBB2, CTAG2, DCAF15, DCT, DDC, DDX10, DDX4, DHRS1, DIO3,
DLX2, DRC1, DUSP29, EHF, EIF3D, EN2, FARSA, FCGR3A, FGF9, FGL2, FGR, FPR2, GAB2, GABRD, GABRR3, GAD2, GAL3ST2, GBP6, GLUD2, GPAT2, GPR75, GPR88, GRAP2, GREP1, H2AP,
HDHD5, HHEX, HIC1, HLA-B, HLA-DQA1, HSD17B8, HUS1B, IFNK, IFNL2, IL31RA, IL4, IRX1, IYD, KAT2A, KCNA1, KIAA2013, KLF2, KLK12, LCT, LHFPL1, LIMK1, LOC124909439, LRRC1, LRRC55, LSMEM1,
LY6K, LY6L, LYST, MFSD2A, MMP24, MRTFB, MT1H, MUC13, MYLK2, NANOS2, NAP1L1, NBPF26, NBPF3, NCAPH, NECTIN4, NIM1K, NIPSNAP3A, NPFF, NR0B1, NYAP2, OCM, OR56B1, PACSIN2, PALM, PCDHA2,
PCDHA7, PCDHB6, PCDHGB4, PDE5A, PDIA3, PGCKA1, PHKA1, PIWIL1, PKDREJ, PLAAT4, POU3F2, POU4F1, PPIC, PRKCH, PRR15L, PSCA, PTGS1, PTPRC, PTPRG, RAB2A, RFLNB, RIMBP2, RMI1, RPL13, RPL13A,
RPS25, RSPO1, RTN4IP1, SAMD5, SCPPPQ1, SCRT2, SEC14L3, SEMA4D, SERPINA11, SERPINB9, SIGLEC11, SKOR2, SLAMF7, SLC22A17, SLC25A11, SLC35A5, SLC43A3, SMARCAL1, SMC1A, SMCR8, SORBS1, SPAG6, SPATA22, SPATA3, SPATA9,
SPDEF, SPMIP9, SQOR, SREBF1, SSTR1, SUN3, TAAR1, TAFA3, TBC1D3I, TBPL2, TBX6, TCP11, TDO2, TEKT5, TEX26, TMCO2, TMDD1, TMEM235, TMEM31, TOPAZ1, TPSD1, TRAF3, TRIM67, TTC39C, UTS2R,
VWA5B2, WDR75, XCL1, ZACN, ZBTB43, ZNF280A, ZNF502, ZNF556, ZNF774, ZP2

Silenced gene: HSPB2
